Gene list: CRCGN014_HEPG2_24H:D24
Species: Homo sapiens
Database: Harmonizome dataset Carcinogenome Chemical Perturbation Carcinogenicity Signatures
Description: propyl gallate 39.8 um perturbation at 24 h in HEPG2 (Carcinogenome)
Set type: small molecule perturbation
Association: gene-small molecule perturbation associations by differential expression of gene following small molecule perturbation
Measurement: gene expression by L1000 assay

Increased expression (34):
- GSTZ1 (glutathione S-transferase zeta 1)
- ABCB6 (ATP binding cassette subfamily B member 6 (LAN blood group))
- TXNRD1 (thioredoxin reductase 1)
- BNIP3 (BCL2 interacting protein 3)
- CDC45 (cell division cycle 45)
- DIPK1A (divergent protein kinase domain 1A)
- PACSIN3 (protein kinase C and casein kinase substrate in neurons 3)
- ABHD4 (abhydrolase domain containing 4, N-acyl phospholipase B)
- CIAO3 (cytosolic iron-sulfur assembly component 3)
- NOTCH1 (notch receptor 1)
- P4HTM (prolyl 4-hydroxylase, transmembrane)
- MLLT11 (MLLT11 transcription factor 7 cofactor)
- EVL (Enah/Vasp-like)
- HMOX1 (heme oxygenase 1)
- KEAP1 (kelch like ECH associated protein 1)
- HERC6 (HECT and RLD domain containing E3 ubiquitin protein ligase family member 6)
- EPHB2 (EPH receptor B2)
- MYC (MYC proto-oncogene, bHLH transcription factor)
- ABL1 (ABL proto-oncogene 1, non-receptor tyrosine kinase)
- UGDH (UDP-glucose 6-dehydrogenase)
- CXCL2 (C-X-C motif chemokine ligand 2)
- SFTPB (surfactant protein B)
- P4HA2 (prolyl 4-hydroxylase subunit alpha 2)
- BNIP3L (BCL2 interacting protein 3 like)
- DDIT4 (DNA damage inducible transcript 4)
- CHMP6 (charged multivesicular body protein 6)
- TENT4A (terminal nucleotidyltransferase 4A)
- ALAS1 (5'-aminolevulinate synthase 1)
- RPP38 (ribonuclease P/MRP subunit p38)
- CCP110 (centriolar coiled-coil protein 110)
- TBC1D31 (TBC1 domain family member 31)
- ALDOC (aldolase, fructose-bisphosphate C)
- CEBPD (CCAAT enhancer binding protein delta)
- KDM3A (lysine demethylase 3A)

Decreased expression (30):
- IARS2 (isoleucyl-tRNA synthetase 2, mitochondrial)
- CDC20 (cell division cycle 20)
- SLC35F2 (solute carrier family 35 member F2)
- SLC5A6 (solute carrier family 5 member 6)
- CNDP2 (carnosine dipeptidase 2)
- ZDHHC6 (zDHHC palmitoyltransferase 6)
- PLK1 (polo like kinase 1)
- HMGCS1 (3-hydroxy-3-methylglutaryl-CoA synthase 1)
- ARID5B (AT-rich interaction domain 5B)
- UBE2C (ubiquitin conjugating enzyme E2 C)
- CRK (CRK proto-oncogene, adaptor protein)
- TLR4 (toll like receptor 4)
- SLC25A13 (solute carrier family 25 member 13)
- FABP5 (fatty acid binding protein 5)
- PSRC1 (proline and serine rich coiled-coil 1)
- ILK (integrin linked kinase)
- FGFR4 (fibroblast growth factor receptor 4)
- NUP62 (nucleoporin 62)
- CD320 (CD320 molecule)
- FBXL12 (F-box and leucine rich repeat protein 12)
- MYL9 (myosin light chain 9)
- GNAS (GNAS complex locus)
- CDC25B (cell division cycle 25B)
- ALDH7A1 (aldehyde dehydrogenase 7 family member A1)
- YKT6 (YKT6 vesicular SNARE protein)
- CCNB2 (cyclin B2)
- ZNF862 (zinc finger protein 862)
- PUF60 (poly(U) binding splicing factor 60)
- CYTL1 (cytokine like 1)
- HAT1 (histone acetyltransferase 1)
